CPC020 HA1E 6H-BRD-K16533489-10.0
Homo sapiens, Enrichr library LINCS L1000 Chem Pert

Set type: genes differentially expressed after treatment with a drug or compound
Resource: https://clue.io/

Up-regulated or higher (171):
AAK1, ABCA5, ABCA6, ADAMTS7, ADCYAP1, AGO2, AK2, AKR1B1, ALG8, AMDHD2, AMPH, ANK2, ANKRD36BP2, ANP32A, AOC4P, AOX1, AP2S1, APOC1, APOE, APOO, AQP1, ARHGAP28, ARHGAP33, ARHGAP35, ARHGEF3,
ARID4B, ARL6IP1, ASB4, ASMTL, ASPN, ASRGL1, ATP11A, ATP1A1, ATP2B2, ATP2B3, ATP2C1, ATP5F1D, ATXN10, ATXN2L, AURKA, BATF, BCKDK, BCL10, BCLAF1, BSPRY, C11orf71, C5, CA12, CA4, CALU,
CARMIL1, CASP5, CASP6, CBFA2T2, CCDC15, CCL25, CCL5, CCR9, CD44, CD59, CDKN1C, CENPC, CEP104, CEP72, CEP76, CFH, CLDN7, CLN8, COPZ2, CTF1, DICER1, DNAJB4, DNTTIP2, DPM2, DSG2,
DTNA, DUSP5, ECD, EHD1, EHMT1, EIF1AX, EIF4B, EMC7, EML3, EN1, ESR1, EZH2, FAIM, FBXL12, FNBP1, FOXC2, GALNS, GOLGA2, GPR107, GPX3, GTSE1, GYPA, GZMA, HAVCR1, HDAC6,
HEMK1, HIGD2A, HLF, HNF4G, HNRNPAB, HOMER2, HSD17B11, HSP90B1, HSPH1, HUS1, ICOS, IGF1R, IGHM, JAKMIP2, KCNQ2, KIF5C, LAP3, LSM14A, MAP2K2, MAP3K7, MARS1, MEIS3P1, MELK, MNAT1, MTMR7,
NABP1, NAXD, NBR1, NCR3, NOS3, NOTCH1, NPTN, NQO2, NR4A2, NREP, NRG1, NRIP3, NUDT21, OGFOD3, OR10H2, PHGDH, PHKB, PPP1R14B, PPP2R5B, PRX, PTK2B, PTMA, REEP5, REG1CP, RGS10,
SLC27A3, SMNDC1, SOD2, SOX11, SPEN, SPINK2, SRC, TAF4, TBC1D1, TCP10L3, TM4SF1, TMCO1, UBE2C, UBE3B, UBQLN2, URI1, UTP14A, WASHC3, XK, ZNF586, ZNF768

Down-regulated or lower (59):
- ABCC3 (ATP binding cassette subfamily C member 3)
- ABCF3 (ATP binding cassette subfamily F member 3)
- ACO2 (aconitase 2)
- ACOX1 (acyl-CoA oxidase 1)
- ADA (adenosine deaminase)
- ADCY2 (adenylate cyclase 2)
- ADD3 (adducin 3)
- ADO (2-aminoethanethiol dioxygenase)
- AIMP2 (aminoacyl tRNA synthetase complex interacting multifunctional protein 2)
- ALDH6A1 (aldehyde dehydrogenase 6 family member A1)
- AP1M2 (adaptor related protein complex 1 subunit mu 2)
- APC2 (APC regulator of Wnt signaling pathway 2)
- ARHGAP25 (Rho GTPase activating protein 25)
- ASGR2 (asialoglycoprotein receptor 2)
- ATP6V0A2 (ATPase H+ transporting V0 subunit a2)
- ATXN7L1 (ataxin 7 like 1)
- BBS4 (Bardet-Biedl syndrome 4)
- BLMH (bleomycin hydrolase)
- CALM1 (calmodulin 1)
- CD164 (CD164 molecule)
- CD86 (CD86 molecule)
- CNTNAP1 (contactin associated protein 1)
- COPB2 (coat protein complex I subunit beta 2)
- CRYZ (crystallin zeta)
- CTDSP1 (CTD small phosphatase 1)
- CTSS (cathepsin S)
- CYBB (cytochrome b-245 beta chain)
- CYP2A7 (cytochrome P450 family 2 subfamily A member 7)
- DCTN1 (dynactin subunit 1)
- DSCR4 (Down syndrome critical region 4)
- DTNB (dystrobrevin beta)
- DYNLL1 (dynein light chain LC8-type 1)
- EGFR (epidermal growth factor receptor)
- ELK1 (ETS transcription factor ELK1)
- EPS15 (epidermal growth factor receptor pathway substrate 15)
- EVA1B (eva-1 homolog B)
- EYA2 (EYA transcriptional coactivator and phosphatase 2)
- FAM90A1 (family with sequence similarity 90 member A1)
- FH (fumarate hydratase)
- FN3K (fructosamine 3 kinase)
- FOXO4 (forkhead box O4)
- FXYD6 (FXYD domain containing ion transport regulator 6)
- GALR3 (galanin receptor 3)
- GUSBP11 (GUSB pseudogene 11)
- H2BC8 (H2B clustered histone 8)
- HLA-DRB6 (major histocompatibility complex, class II, DR beta 6 (pseudogene))
- IFNAR1 (interferon alpha and beta receptor subunit 1)
- KDSR (3-ketodihydrosphingosine reductase)
- LYRM1 (LYR motif containing 1)
- MBNL2 (muscleblind like splicing regulator 2)
- NFIL3 (nuclear factor, interleukin 3 regulated)
- NIBAN1 (niban apoptosis regulator 1)
- PIK3R4 (phosphoinositide-3-kinase regulatory subunit 4)
- RNMT (RNA guanine-7 methyltransferase)
- RTN2 (reticulon 2)
- SCARB1 (scavenger receptor class B member 1)
- TLCD3A (TLC domain containing 3A)
- TLR4 (toll like receptor 4)
- TMED10 (transmembrane p24 trafficking protein 10)
